Gene set: CPC006 A673 6H-carbamazepine-96.0
Species: Homo sapiens
Database: Enrichr library LINCS L1000 Chem Pert
Set type: genes differentially expressed after treatment with a drug or compound
Resource: https://clue.io/

Up-regulated or higher (61):
- TJP1 (tight junction protein 1)
- CLTB (clathrin light chain B)
- RFNG (RFNG O-fucosylpeptide 3-beta-N-acetylglucosaminyltransferase)
- ANGPT2 (angiopoietin 2)
- KIF14 (kinesin family member 14)
- ADA (adenosine deaminase)
- BBIP1 (BBSome interacting protein 1)
- HCG4B (HLA complex group 4B)
- KCND3 (potassium voltage-gated channel subfamily D member 3)
- DPT (dermatopontin)
- PPP1R7 (protein phosphatase 1 regulatory subunit 7)
- CYCS (cytochrome c, somatic)
- THRA (thyroid hormone receptor alpha)
- ARID1A (AT-rich interaction domain 1A)
- AP1M2 (adaptor related protein complex 1 subunit mu 2)
- ARHGAP28 (Rho GTPase activating protein 28)
- ELK4 (ETS transcription factor ELK4)
- LAG3 (lymphocyte activating 3)
- TADA3 (transcriptional adaptor 3)
- KIAA0319 (KIAA0319)
- ATP6V0C (ATPase H+ transporting V0 subunit c)
- CEP97 (centrosomal protein 97)
- CAPN9 (calpain 9)
- ACTG1 (actin gamma 1)
- SPICE1 (spindle and centriole associated protein 1)
- HBB (hemoglobin subunit beta)
- ATP5MJ (ATP synthase membrane subunit j)
- LIMCH1 (LIM and calponin homology domains 1)
- ITSN1 (intersectin 1)
- ASGR2 (asialoglycoprotein receptor 2)
- CENPS (centromere protein S)
- GBE1 (1,4-alpha-glucan branching enzyme 1)
- HSPA13 (heat shock protein family A (Hsp70) member 13)
- NMT1 (N-myristoyltransferase 1)
- ADRA1A (adrenoceptor alpha 1A)
- SIGLEC8 (sialic acid binding Ig like lectin 8)
- CALM1 (calmodulin 1)
- CDC42BPA (CDC42 binding protein kinase alpha)
- ITPK1 (inositol-tetrakisphosphate 1-kinase)
- SASH3 (SAM and SH3 domain containing 3)
- INPP5B (inositol polyphosphate-5-phosphatase B)
- IFNA2 (interferon alpha 2)
- OR2W1 (olfactory receptor family 2 subfamily W member 1)
- ATP5F1E (ATP synthase F1 subunit epsilon)
- PUM2 (pumilio RNA binding family member 2)
- DSP (desmoplakin)
- PDK3 (pyruvate dehydrogenase kinase 3)
- COLGALT2 (collagen beta(1-O)galactosyltransferase 2)
- IL16 (interleukin 16)
- LILRB3 (leukocyte immunoglobulin like receptor B3)
- DNAJC4 (DnaJ heat shock protein family (Hsp40) member C4)
- ALDOA (aldolase, fructose-bisphosphate A)
- CDC14B (cell division cycle 14B)
- PTMA (prothymosin alpha)
- ARTN (artemin)
- PIGV (phosphatidylinositol glycan anchor biosynthesis class V)
- MPP3 (MAGUK p55 scaffold protein 3)
- KLRC3 (killer cell lectin like receptor C3)
- MMP1 (matrix metallopeptidase 1)
- KDM4C (lysine demethylase 4C)
- CDV3 (CDV3 homolog)

Down-regulated or lower (75):
- CPS1-IT1 (CPS1 intronic transcript 1)
- DMWD (DM1 locus, WD repeat containing)
- APBA1 (amyloid beta precursor protein binding family A member 1)
- EIF2B3 (eukaryotic translation initiation factor 2B subunit gamma)
- ZP2 (zona pellucida glycoprotein 2)
- LEPR (leptin receptor)
- INF2 (inverted formin 2)
- POLR1HASP (POLR1H antisense, pseudogene)
- GATA3 (GATA binding protein 3)
- ZRSR2 (zinc finger CCCH-type, RNA binding motif and serine/arginine rich 2)
- CD84 (CD84 molecule)
- ZNF839 (zinc finger protein 839)
- ZZEF1 (zinc finger ZZ-type and EF-hand domain containing 1)
- CAP2 (cyclase associated actin cytoskeleton regulatory protein 2)
- FGA (fibrinogen alpha chain)
- ZNF84 (zinc finger protein 84)
- CCL5 (C-C motif chemokine ligand 5)
- DKFZP434A062 (uncharacterized LOC26102)
- AFF1 (ALF transcription elongation factor 1)
- HYDIN (HYDIN axonemal central pair apparatus protein)
- TCP10L (t-complex 10 like)
- CBFA2T2 (CBFA2/RUNX1 partner transcriptional co-repressor 2)
- ID4 (inhibitor of DNA binding 4)
- IGFBP1 (insulin like growth factor binding protein 1)
- NPAS2 (neuronal PAS domain protein 2)
- TANC2 (tetratricopeptide repeat, ankyrin repeat and coiled-coil containing 2)
- BRAP (BRCA1 associated protein)
- IGFBP2 (insulin like growth factor binding protein 2)
- MLLT11 (MLLT11 transcription factor 7 cofactor)
- DAP (death associated protein)
- ADAMTS8 (ADAM metallopeptidase with thrombospondin type 1 motif 8)
- CYSLTR2 (cysteinyl leukotriene receptor 2)
- CD33 (CD33 molecule)
- SESN1 (sestrin 1)
- AURKA (aurora kinase A)
- PRKCD (protein kinase C delta)
- BLM (BLM RecQ like helicase)
- CD7 (CD7 molecule)
- LOX (lysyl oxidase)
- CEP164 (centrosomal protein 164)
- SLC27A3 (solute carrier family 27 member 3)
- HNRNPM (heterogeneous nuclear ribonucleoprotein M)
- ZNF93 (zinc finger protein 93)
- ZNRF4 (zinc and ring finger 4)
- EHMT1 (euchromatic histone lysine methyltransferase 1)
- PDIA6 (protein disulfide isomerase family A member 6)
- TALDO1 (transaldolase 1)
- TM4SF1 (transmembrane 4 L six family member 1)
- ASS1 (argininosuccinate synthase 1)
- DMP1 (dentin matrix acidic phosphoprotein 1)
- KCTD12 (potassium channel tetramerization domain containing 12)
- ERG28 (ergosterol biosynthesis 28 homolog)
- ZZZ3 (zinc finger ZZ-type containing 3)
- NUBP2 (NUBP iron-sulfur cluster assembly factor 2, cytosolic)
- DBH (dopamine beta-hydroxylase)
- ITPR1 (inositol 1,4,5-trisphosphate receptor type 1)
- CHM (CHM Rab escort protein)
- AHCYL2 (adenosylhomocysteinase like 2)
- TP53BP2 (tumor protein p53 binding protein 2)
- HYAL4 (hyaluronidase 4)
- PIGF (phosphatidylinositol glycan anchor biosynthesis class F)
- HTR5A (5-hydroxytryptamine receptor 5A)
- ATN1 (atrophin 1)
- MYCBP2 (MYC binding protein 2)
- PWP1 (PWP1 homolog, endonuclein)
- ALDH18A1 (aldehyde dehydrogenase 18 family member A1)
- PEX5 (peroxisomal biogenesis factor 5)
- HSPB1 (heat shock protein family B (small) member 1)
- PPP1R17 (protein phosphatase 1 regulatory subunit 17)
- ERG (ETS transcription factor ERG)
- CPS1 (carbamoyl-phosphate synthase 1)
- FAM120A (family with sequence similarity 120 member A)
- HEMK1 (HemK methyltransferase 1, mitochondrial release factors N(5)-glutamine)
- CFAP68 (cilia and flagella associated protein 68)
- ANK2 (ankyrin 2)
